Organism: Homo sapiens
Source: Harmonizome dataset LINCS L1000 CMAP CRISPR Knockout Consensus Signatures
Set type: gene perturbation
Association: gene-gene associations by differential expression of gene A following perturbation of gene B
Measurement: gene expression by L1000 assay

Increased expression (250):
S100A8, INAVA, S100A9, GRB7, IFI44L, CYP4B1, IFIT1, MX1, EMX2, CSTA, AQP3, KRT19, IFI27, TNFSF10, RSAD2, CLEC2B, HERC6, ASS1, CEACAM6, C3, IFI44, PLN, IFIT3, PLLP, OAS1,
MX2, DES, F2RL1, GPNMB, CASP10, CCL20, FGG, SCD5, OAS2, EHF, MDK, MS4A4A, SLPI, ACKR3, DEFB1, ST14, SELENOW, GYPC, DOK5, RPS4Y1, HERC5, MEN1, RNASE6, PRUNE2, AHNAK2,
ISG20, SINHCAF, CLDN7, OAS3, OPHN1, LGALS9, CHRDL1, NPR1, MUC16, LCP1, RAB25, BAMBI, SCGB2A1, PITX1, MSLN, RARRES1, MFAP5, DPEP1, UBE2L6, CXADR, B3GNT2, OLFML3, VSIG4, SELENBP1, MAN1A1,
SCNN1A, TPM4, PODXL, LCN2, PTPRO, KRT13, CASP1, SSPN, IFI16, ROBO1, SELENOP, LPAR6, IFITM1, THBS1, FABP4, KHDRBS3, PPP1R1A, MMP1, CRYAB, WFDC2, LAPTM4B, TNNT1, LAMP3, TGFBR3, TGFA,
GPX2, ISG15, RNASET2, PLTP, GRWD1, SLC2A5, JUP, MAB21L2, LXN, CCR2, TFPI, WT1, FOLR1, PDZK1IP1, DDX60, S100A7, SCGB1A1, FABP6, ADH1B, PROM1, RTP4, PIP5K1B, BHLHE41, YBX3, USP18,
SERPINB2, ADGRG2, TRIM29, ITGA6, IFIH1, EPCAM, ACTG2, LY6E, SNCA, CASP2, IFI6, ARID4A, IDH2, PRAME, PTGIS, XAF1, TUBA4A, PYCARD, ESRP1, SPINT1, PDE4B, PCSK1N, FCGBP, RTN2, SST,
EDN3, LGALS4, NR1H2, MECOM, LYN, LY96, FZD6, LMO2, SOX17, MTERF3, SLC34A2, ITGA4, CFB, CRABP2, SERPINF1, PLCB1, TIMP4, TMPRSS4, STAT1, FAR2, CXCL8, CALB1, SMAGP, VSNL1, HIPK3,
TRAF3IP2, CD52, CFI, F3, DEFA5, COX7A2, CXCL11, APOBEC3G, CLIC5, RAMP1, FXYD3, FUT3, TMOD1, DHDDS, SEMA3B, PSMB9, ANXA4, DEFA6, KLK11, LYPD1, HLA-DQA1, SPINT2, FOSL2, EPYC, PPP1R15A,
ELF3, UFM1, RUBCNL, EGFL6, PTP4A3, MUC2, ABCG2, AKR1C2, TMEM14B, DERL1, PPP2R3A, SLC6A14, FGF9, TOR1A, AQP1, MAFF, ADAM10, TTC9, KLK7, NSG1, FGB, PHLDA2, CEACAM5, ATP1A1, COX5B,
FAM107A, S100A14, LDLR, THEMIS2, SPINK1, GRIA1, EIF5, AK4, KLK8, IL1B, PDZD2, CEMIP, MN1, STX3, EMP2, GIMAP4, NDUFA9, DDX11, NRCAM, SLC39A8, ITM2C, CYB5A, MYO1C, CDHR1, EXOC5

Decreased expression (250):
SIRT3 GOLM1 XIC TBX3 LEF1 BASP1 MICAL2 SOX9 SORD SPEN ZBTB18 MYBL1 HMGCS2 RAI14 RHOB STK10 FSTL1 PRKCZ CCP110 EFHD1 DIO2 MMP9 SLC35F2 SLC25A13 NOTCH2
SPOCK1 DNAJA3 BIRC2 COG2 NOTCH2NLA HOXC10 NUSAP1 CEP170 SIK3 CCN2 COL6A1 COL2A1 KIF20A CPA3 MT1H CPT1A ECI2 CXCL13 TRAPPC3 COL6A2 GLA TIMP1 NID2 SORBS2 PDGFC
USP48 MTARC2 SIRT1 LONP2 CCNA2 ADARB1 MT1F MTCL1 DMTF1 SLC16A6 PILRB CPS1 VCAM1 DICER1 MT1E HNRNPA2B1 CUX2 TSPAN4 CBX1 CDCA4 PDGFD PTCH1 TFF3 EFHD2 SLC26A2
ACD SLC39A14 BCOR ARID4B STC2 GSTM3 G0S2 SHTN1 FXYD5 SMURF2 PIP ARHGAP29 MT1G EXPH5 ARG1 PKD1P1 COL5A2 ZMYM2 CYP2C8 ANXA3 DDX10 HSD17B6 RXRA TRIO CCL19
ZEB1 PALLD ALCAM GOLIM4 NPTX2 SH3BGRL ENTREP1 ERBIN ETNK2 SLCO4A1 JADE1 NPIPA1 F5 SCGB2A2 AGR2 CROCCP2 CCNB1 COL4A2 MYH9 GOLGA8A CUX1 PHACTR2 IVD BGN TAF15
MBNL1 MARCKSL1 NR2F1 CADM1 CSRP1 DDAH1 HMGN5 UAP1 CAMKK2 MAML1 JAM3 ANXA5 CTBP2 ETNPPL SYCP2 NPC1 NMT2 KRT18 F9 DNAJC12 EBNA1BP2 RAD23B SLC7A1 GLUD1 ATP8A1
ADGRA3 VAMP1 ANO1 GBA1LP LRRC59 ECHDC2 TRIB3 SPATA20 PGAM1 EVA1B CDK13 COL4A1 BCAR3 SRC PACSIN2 SNX1 LMNB1 RAPGEF2 PPP2CA RAB20 CTNNAL1 RUFY3 KRT17 COMP ZNF589
ABHD3 NTRK2 ELAPOR1 VEGFC GAL TNS3 TPD52 POLG2 RSAD1 COL4A5 PDIA3 ACBD3 PTTG1 HNRNPA1 ANXA6 SIM2 ADK CREBBP LRRC15 TLE1 UGT2B15 ITGBL1 NADK CXCL9 SLC25A15
MT1HL1 HELLS LPIN2 DBF4 SOBP ACTN1 P3H1 SIGLEC15 EDRF1 TOB1 AQP9 CCDC92 MAGEA1 LIMA1 GOLGA8H PBX3 NR2F2 C11orf68 CTH GCLC FAF2 PPFIA1 ICE1 KLHL9 PFAS
JCHAIN PLSCR3 PPM1B ALG13 ELOVL5 SUV39H1 DVL1 SERTAD2 LOXL2 BRD4 FUCA1 CSAD NPAT CDK11A DYSF TRAF3 SLC16A1 MAP7 PCSK6 PPP1R13B PAPOLA CYP2C9 XYLT1 DACT1 RTL8C

Gene list: TXNDC12
thioredoxin domain containing 12 (endoplasmic reticulum). This gene encodes a member of the thioredoxin superfamily. Members of this family are characterized by a conserved active motif called the thioredoxin fold that catalyzes disulfide bond formation and isomerization. This protein localizes to the endoplasmic reticulum and has a single atypical active motif. The encoded protein is mainly involved in catalyzing native disulfide bond formation and displays activity similar to protein-disulfide isomerases. This protein may play a role in defense against endoplasmic reticulum stress. Alternate splicing results in both coding and non-coding variants. [provided by RefSeq, Mar 2012] (NCBI Entrez Gene Database, 51060)
Link: https://ncbi.nlm.nih.gov/gene/51060
